Organism: Homo sapiens
Source: Harmonizome dataset Tahoe Therapeutics Tahoe 100M Perturbation Atlas
Set type: drug perturbation
Association: gene-drug perturbation associations by differential expression of gene following drug perturbation
Measurement: gene expression by RNA-seq

Increased expression (100):
EGFR ASPH CXCL8 THSD4 SLTM PDE4D SEMA3C PTPRM FNDC3B PITPNC1 LMO7 CEACAM6 HSP90AA1 EFNA5 MYOF GRAMD1B LDHA ERRFI1 MCTP1 KCNMA1 GPRC5A CAV1 PDLIM5 MT2A IMMP2L
HIVEP2 MYO1E ARIH1 RNF213 INTS6 RAD51B TANC2 CAPZA2 LPP NPAS2 PM20D1 NR3C1 CEMIP HERC4 SMAD3 ZSWIM6 FAM13A BCAR3 SMYD3 LRBA EIF2AK2 EXT1 TNFAIP8 SCEL HSP90AB1
DOCK5 BZW1 CPE AKAP12 AKAP13 HSPA8 DSPP AGAP1 SP100 HSP90B1 FOXP1 SVIL NFKB1 MACF1 ENO1 CCSER1 LGALS12 GRB10 PARP14 GPHN HOMER1 VEGFC SHANK2 KYNU CEACAM5
PTK2 PYGL ERO1A AREG LRP1B STAT1 ELL2 DOCK1 NEDD4L MBNL1 ACSL3 BIRC3 SLK GBE1 SAMD4A SUMF1 MAP7 TES FNDC3A SRGAP1 TBC1D22A ABL2 ETS1 ZNF638 S100A10

Decreased expression (100):
- SCD (stearoyl-CoA desaturase)
- UBC (ubiquitin C)
- FTL (ferritin light chain)
- PTMA (prothymosin alpha)
- RPS3 (ribosomal protein S3)
- NDRG1 (N-myc downstream regulated 1)
- GAPDH (glyceraldehyde-3-phosphate dehydrogenase)
- RPS27A (ribosomal protein S27a)
- PPFIA1 (PPFI scaffold protein A1)
- PTGS2 (prostaglandin-endoperoxide synthase 2)
- FTH1 (ferritin heavy chain 1)
- RPL37A (ribosomal protein L37a)
- TPT1 (tumor protein, translationally-controlled 1)
- H1-0 (H1.0 linker histone)
- HSPA5 (heat shock protein family A (Hsp70) member 5)
- RPS12 (ribosomal protein S12)
- TMEM165 (transmembrane protein 165)
- NAMPT (nicotinamide phosphoribosyltransferase)
- P4HB (prolyl 4-hydroxylase subunit beta)
- RPL35A (ribosomal protein L35a)
- WDR45B (WD repeat domain 45B)
- EEF2 (eukaryotic translation elongation factor 2)
- RPS25 (ribosomal protein S25)
- OGA (O-GlcNAcase)
- CAMTA1 (calmodulin binding transcription activator 1)
- RPS8 (ribosomal protein S8)
- NGLY1 (N-glycanase 1)
- RPL31 (ribosomal protein L31)
- BRWD1 (bromodomain and WD repeat domain containing 1)
- RBPJ (recombination signal binding protein for immunoglobulin kappa J region)
- WASF2 (WASP family member 2)
- WSB1 (WD repeat and SOCS box containing 1)
- CES1 (carboxylesterase 1)
- RABGEF1 (RAB guanine nucleotide exchange factor 1)
- SEC61G (SEC61 translocon subunit gamma)
- EIF1 (eukaryotic translation initiation factor 1)
- TMSB10 (thymosin beta 10)
- AHNAK (AHNAK nucleoprotein)
- UQCRB (ubiquinol-cytochrome c reductase binding protein)
- B2M (beta-2-microglobulin)
- ARL6IP1 (ARL6 interacting reticulophagy regulator 1)
- RPL34 (ribosomal protein L34)
- RAP1B (RAP1B, member of RAS oncogene family)
- RPS17 (ribosomal protein S17)
- PCBP2 (poly(rC) binding protein 2)
- RPS24 (ribosomal protein S24)
- PLEC (plectin)
- RPL9 (ribosomal protein L9)
- RTN4 (reticulon 4)
- LOC112694756 (uncharaterized LOC112694756)
- AKR1C1 (aldo-keto reductase family 1 member C1)
- KCMF1 (potassium channel modulatory factor 1)
- RPS27 (ribosomal protein S27)
- DDX17 (DEAD-box helicase 17)
- FAM162A (family with sequence similarity 162 member A)
- CCNI (cyclin I)
- KDM5B (lysine demethylase 5B)
- ANKRD10 (ankyrin repeat domain 10)
- RPL12 (ribosomal protein L12)
- ZFC3H1 (zinc finger C3H1-type containing)
- RPS29 (ribosomal protein S29)
- PRRC2C (proline rich coiled-coil 2C)
- PABPC1 (poly(A) binding protein cytoplasmic 1)
- HOOK2 (hook microtubule tethering protein 2)
- CANX (calnexin)
- HNRNPU (heterogeneous nuclear ribonucleoprotein U)
- HYOU1 (hypoxia up-regulated 1)
- LAMB3 (laminin subunit beta 3)
- ELF3 (E74 like ETS transcription factor 3)
- LRRFIP1 (LRR binding FLII interacting protein 1)
- SREBF2 (sterol regulatory element binding transcription factor 2)
- RPL26 (ribosomal protein L26)
- RPLP2 (ribosomal protein lateral stalk subunit P2)
- RPL23 (ribosomal protein L23)
- RPS6 (ribosomal protein S6)
- GNPDA1 (glucosamine-6-phosphate deaminase 1)
- RPL36 (ribosomal protein L36)
- KDM3A (lysine demethylase 3A)
- EP300 (EP300 lysine acetyltransferase)
- POLR2A (RNA polymerase II subunit A)
- KMT2A (lysine methyltransferase 2A)
- ADAM17 (ADAM metallopeptidase domain 17)
- RAB1A (RAB1A, member RAS oncogene family)
- BRWD3 (bromodomain and WD repeat domain containing 3)
- FHIP1A (FHF complex subunit HOOK interacting protein 1A)
- LAMC2 (laminin subunit gamma 2)
- NDE1 (nudE neurodevelopment protein 1)
- HDLBP (high density lipoprotein binding protein)
- RPS21 (ribosomal protein S21)
- NPC1 (NPC intracellular cholesterol transporter 1)
- RPL11 (ribosomal protein L11)
- RPL13A (ribosomal protein L13a)
- MARF1 (meiosis regulator and mRNA stability factor 1)
- SRP54 (signal recognition particle 54)
- UBE2B (ubiquitin conjugating enzyme E2 B)
- RPL36A (ribosomal protein L36a)
- RPS19 (ribosomal protein S19)
- RPLP1 (ribosomal protein lateral stalk subunit P1)
- CTTN (cortactin)
- MGAT4C (MGAT4 family member C)

Gene list: venetoclax_NCI-H1573
venetoclax perturbation in NCI-H1573 cell line (Tahoe Therapeutics)
